Experiment: lncRNA124982 experiment 268
Species: Mus musculus
Database: LncRNA2Target, expression changes after lncRNA knockdown or overexpression

Genes that go up (35):
Gm6829, Hdac6, Aurkc, Cobl, Smo, Bloc1s6, Il3ra, 4933433N18Rik, Gm17276, Gm35368, Fcrla, Gm16191, Pde8b, Trp53i11, Acta1, Vmn2r97, Tent4b, Slc24a4, Lamtor2, Gm15458, Gm8838, mt-Cytb, Tubg1, Sgce, Cdk16,
Cel, Hnrnpa1, Gm18340, Tecr, Gm20789, Elmod3, Stil, Brd1, Ckap2l, Atl2

Genes that go down (16):
Rgcc Mill2 Gpr27 Btbd6 Plcg2 Unc119 Gtf2h5 Rtf2 Csprs Gpr141 Tmem141 Cop1 Wwtr1 Tmlhe Gm3289 Gm8959
